Organism: Homo sapiens
Source: ChEA3 benchmark signatures
Content: genes that go up after a single transcription factor is knocked out, knocked down or overexpressed (GEO study)

Genes (264):
MAGT1, PIP5K1A, UTP3, MCOLN1, STOM, PPM1D, EHF, PEX13, H3C10, LLGL2, SCNN1B, GPNMB, FA2H, ISG15, ZNF557, MAFB, EPB41L1, H2BC12L, SLC15A2, PPIC, MAOA, MCCC1, LEPROT, GNS, CDKN1B,
NSF, CYP1B1, SH3BP5, ALDH6A1, LTBP3, CTSZ, CFHR1, DCN, CASP9, PNMA1, GHR, SELENOP, MATN2, SELENBP1, MMP7, TRIAP1, YIPF3, AKTIP, MINPP1, PRAF2, LETMD1, H2AC8, NACC2, PCMTD2, ATF3,
HERC6, PHYH, H2BC21, TNFSF13, BIRC3, ZNF91, ZNF394, MME, SCHIP1, H2BC6, SFTPD, SLC39A8, RSAD2, EIF2AK3, KRT10, SLC67A1, ID3, NT5C2, ZNF281, NPEPPS, STK16, IFI27, RIPOR2, IFIT1, C3,
KCNK15, SLC2A5, ADGRL1, PDK4, ITFG1, DECR1, EFNA1, H2AC19, FNDC3A, CHN1, GATC, BAG1, SLC26A2, FKBP10, AZGP1, STXBP1, KIF1B, SKAP2, CYBRD1, MATCAP2, TAF11, TRAF4, BCL6, SLC30A1, ARID5B,
YRDC, MGP, HCP5, ZNF274, IFI6, FERMT2, CD14, CXADR, SLC17A5, PEPD, CRYAB, RPS27L, AP1S1, CHI3L2, H2BC8, TSPYL2, TUSC2, NFS1, MFSD6, SLC22A5, UST, H2BC7, ALPP, TSPYL4, NECAP2,
RP2, IFI44L, PRR5-ARHGAP8, KRT34, PCTP, RANBP6, C1RL, ZNF165, MSLN, NR4A2, GPRC5A, ALDH1A3, H2BC12, ACSL5, ACADSB, H1-2, ZNF226, TMEM59, KLF9, AKIRIN1, MOAP1, SAA2, RARRES1, ANKRD46, TFPI,
CFI, SRGN, CTSO, PCDHA1, SV2B, MAP4K3, CSTF2T, MAP2, ETNK2, CTSA, SERINC1, MFSD1, H2BC5, IRF9, RHOB, OPN3, SEC24A, BBOX1, SESN1, AKR1B10, ZNF304, DKK1, SERPINA5, ZMAT3, PSCA,
BDH2, ID2, CHST2, LOX, CCN5, ANKRD2, BMP2, SLC1A1, PDZK1IP1, RCOR3, CHP1, CCL20, HSPB3, SEMA3C, STK39, SERPINI1, ATP6V1G1, TENT5A, SNCAIP, JARID2, H2BC4, SH3BGRL, CYP4F3, SYBU, TMOD1,
FRY, KCNJ16, SECTM1, SECISBP2L, F8, KLHL26, ZFYVE26, TAF7, TMEM208, CYP4B1, CXCL2, SDCBP, FLRT3, AKR1D1, CBLL1, CFH, FUCA1, SMARCD3, TOB1, LXN, BNIP3L, H2AC6, GMPR, LDOC1, CDKN1A,
SOD2, LGR4, FOXO1, DIO2, ARL6IP5, SULT1E1, BTG1, CDKN1C, ACTR10, MAN2B1, PROS1, FASTKD5, CRLF1, ACYP2, SLC41A3, TJP3, ACOX3, LPIN1, ACSF2, CITED2, SRD5A1, OLAH, PTGS2, ZNF217, AOX1,
TOB2, BAX, TRAK2, PRR15L, BCKDHB, PPL, H2BC9, LMBR1L, KIAA0513, CFB, P4HA1, SMPDL3B, LAMB2, CXCR4

Experiment: TP63 UNK HUMAN GSE20286 CREEDSID GENE 2452 UP
